BA-40-IU73_1uM
Homo sapiens, Harmonizome dataset NIBR DRUG-seq U2OS MoA Box Gene Expression Profiles

Dose=1uM, Nvp-baw2881, Inhibitors of Signal Transduction Pathways;Protein Kinase Inhibitors targeting KDR (Novartis, 16004702)

Link: https://pubchem.ncbi.nlm.nih.gov/compound/16004702
Set type: drug perturbation
Association: gene-drug perturbation associations by differential expression of gene following drug perturbation
Measurement: gene expression by RNA-seq

Increased expression (129):
- MT1E (metallothionein 1E)
- CST3 (cystatin C)
- RPL41 (ribosomal protein L41)
- HMGA1 (high mobility group AT-hook 1)
- ROMO1 (reactive oxygen species modulator 1)
- MYL12B (myosin light chain 12B)
- ATOX1 (antioxidant 1 copper chaperone)
- MCM4 (minichromosome maintenance complex component 4)
- MLF2 (myeloid leukemia factor 2)
- COX8A (cytochrome c oxidase subunit 8A)
- NDUFA9 (NADH:ubiquinone oxidoreductase subunit A9)
- COX6B1 (cytochrome c oxidase subunit 6B1)
- FAU (FAU ubiquitin like and ribosomal protein S30 fusion)
- RPS15 (ribosomal protein S15)
- SSR4 (signal sequence receptor subunit 4)
- NDUFB10 (NADH:ubiquinone oxidoreductase subunit B10)
- SNRPB (small nuclear ribonucleoprotein polypeptides B and B1)
- RPL35A (ribosomal protein L35a)
- RRP9 (ribosomal RNA processing 9, U3 small nucleolar RNA binding protein)
- OLFML3 (olfactomedin like 3)
- RPL37A (ribosomal protein L37a)
- NDUFA11 (NADH:ubiquinone oxidoreductase subunit A11)
- KRT81 (keratin 81)
- SEC61A1 (SEC61 translocon subunit alpha 1)
- DTYMK (deoxythymidylate kinase)
- PTGES2 (prostaglandin E synthase 2)
- TAGLN2 (transgelin 2)
- RHOG (ras homolog family member G)
- PSMB6 (proteasome 20S subunit beta 6)
- MICALL1 (MICAL like 1)
- ECHS1 (enoyl-CoA hydratase, short chain 1)
- RPL18A (ribosomal protein L18a)
- EIF6 (eukaryotic translation initiation factor 6)
- AP2S1 (adaptor related protein complex 2 subunit sigma 1)
- EIF5AL1 (eukaryotic translation initiation factor 5A like 1)
- CIB1 (calcium and integrin binding 1)
- RPLP2 (ribosomal protein lateral stalk subunit P2)
- MICOS13 (mitochondrial contact site and cristae organizing system subunit 13)
- PRAMEF13 (PRAME family member 13)
- IMPDH2 (inosine monophosphate dehydrogenase 2)
- TIMP1 (TIMP metallopeptidase inhibitor 1)
- POLR2L (RNA polymerase II, I and III subunit L)
- RPL28 (ribosomal protein L28)
- NDUFA3 (NADH:ubiquinone oxidoreductase subunit A3)
- LINC02762 (long independently transcribed non-coding RNA 2762)
- TKT (transketolase)
- NF2 (NF2, moesin-ezrin-radixin like (MERLIN) tumor suppressor)
- CAVIN1 (caveolae associated protein 1)
- CD81 (CD81 molecule)
- SNX8 (sorting nexin 8)
- BOP1 (BOP1 ribosomal biogenesis factor)
- AXL (AXL receptor tyrosine kinase)
- EIF4EBP1 (eukaryotic translation initiation factor 4E binding protein 1)
- PYCR1 (pyrroline-5-carboxylate reductase 1)
- FTL (ferritin light chain)
- UQCR10 (ubiquinol-cytochrome c reductase, complex III subunit X)
- CCND3 (cyclin D3)
- BLVRB (biliverdin reductase B)
- CCT7 (chaperonin containing TCP1 subunit 7)
- IKBKG (inhibitor of nuclear factor kappa B kinase regulatory subunit gamma)
- S100A2 (S100 calcium binding protein A2)
- UBC (ubiquitin C)
- CALR (calreticulin)
- NR2F6 (nuclear receptor subfamily 2 group F member 6)
- NDUFA13 (NADH:ubiquinone oxidoreductase subunit A13)
- YIF1A (Yip1 interacting factor homolog A, membrane trafficking protein)
- COMMD4 (COMM domain containing 4)
- SCAND1 (SCAN domain containing 1)
- SNRNP200 (small nuclear ribonucleoprotein U5 subunit 200)
- LMNA (lamin A/C)
- TMEM205 (transmembrane protein 205)
- RPS27 (ribosomal protein S27)
- PHB2 (prohibitin 2)
- SIGMAR1 (sigma receptor chaperone 1)
- APEH (acylaminoacyl-peptide hydrolase)
- DNPH1 (2'-deoxynucleoside 5'-phosphate N-hydrolase 1)
- RPS14 (ribosomal protein S14)
- PRAF2 (PRA1 domain family member 2)
- COX6A1 (cytochrome c oxidase subunit 6A1)
- UQCR11 (ubiquinol-cytochrome c reductase, complex III subunit XI)
- TIMM17B (translocase of inner mitochondrial membrane 17B)
- COX5B (cytochrome c oxidase subunit 5B)
- UBE2L3 (ubiquitin conjugating enzyme E2 L3)
- NAA38 (N-alpha-acetyltransferase 38, NatC auxiliary subunit)
- NHP2 (NHP2 ribonucleoprotein)
- RPSA (ribosomal protein SA)
- ASPSCR1 (ASPSCR1 tether for SLC2A4, UBX domain containing)
- P4HB (prolyl 4-hydroxylase subunit beta)
- SELENOW (selenoprotein W)
- MFSD2B (MFSD2 lysolipid transporter B, sphingolipid)
- ERGIC3 (ERGIC and golgi 3)
- TECR (trans-2,3-enoyl-CoA reductase)
- BCL2L12 (BCL2 like 12)
- DNAJC9 (DnaJ heat shock protein family (Hsp40) member C9)
- PTOV1 (PTOV1 extended AT-hook containing adaptor protein)
- TMEM109 (transmembrane protein 109)
- SNRPD2 (small nuclear ribonucleoprotein D2 polypeptide)
- NIBAN2 (niban apoptosis regulator 2)
- PDZD2 (PDZ domain containing 2)
- C19orf33 (chromosome 19 open reading frame 33)
- TMEM258 (transmembrane protein 258)
- RPS5 (ribosomal protein S5)
- TMEM214 (transmembrane protein 214)
- HSD17B10 (hydroxysteroid 17-beta dehydrogenase 10)
- FKBP4 (FKBP prolyl isomerase 4)
- RPL15 (ribosomal protein L15)
- BIN1 (bridging integrator 1)
- SLC3A2 (solute carrier family 3 member 2)
- KRT17 (keratin 17)
- RPS6KB2 (ribosomal protein S6 kinase B2)
- OAZ1 (ornithine decarboxylase antizyme 1)
- RPL38 (ribosomal protein L38)
- NDUFS7 (NADH:ubiquinone oxidoreductase core subunit S7)
- GSTP1 (glutathione S-transferase pi 1)
- MRC2 (mannose receptor C-type 2)
- BUD31 (BUD31 spliceosome associated protein)
- TRAP1 (TNF receptor associated protein 1)
- UNC13D (unc-13 homolog D)
- MRPS34 (mitochondrial ribosomal protein S34)
- TAF6 (TATA-box binding protein associated factor 6)
- ZSCAN5B (zinc finger and SCAN domain containing 5B)
- PSMD3 (proteasome 26S subunit, non-ATPase 3)
- TMEM160 (transmembrane protein 160)
- SHISA5 (shisa family member 5)
- POLR2I (RNA polymerase II subunit I)
- BAIAP2 (BAR/IMD domain containing adaptor protein 2)
- LHFPL3 (LHFPL tetraspan subfamily member 3)
- MYDGF (myeloid derived growth factor)
- INAFM1 (InaF motif containing 1)

Decreased expression (65):
RPL11, EEF1A1, ACTG1, RPL3, TMSB4X, PKM, GNAS, MAGED1, RPL4, KRT10, RPL23, EEF1D, HNRNPD, LAMTOR5, CMTM3, MAGEA3, XAGE1A, LRRC37B, ATP5PF, KTN1, MTCH1, RPL34, RPL27A, ATP5PO, RPS4X,
NDN, RXYLT1, PRAME, PHGDH, LAPTM4B, HNRNPM, HNRNPA2B1, FTH1, DNMT1, MCM3, TNNT1, NDUFS2, RBPJ, MAGEA4, NACA, SPPL2A, NOP53, PEA15, TSPAN3, RPL10A, VIM, RPS20, PTMA, CHCHD2, TCF7L1,
NCK2, SEC61B, RPL12, CDKN3, TPT1, RPL21, AK5, HNRNPAB, RPS8, RAB43, LIMS1, SMARCB1, SEC14L1, DNAJC1, CLPTM1L
